Organism: Homo sapiens
Source: Enrichr library LINCS L1000 Chem Pert
Set type: genes differentially expressed after treatment with a drug or compound
Resource: https://clue.io/

Up-regulated or higher (60):
PTK2B ATP11A MAP2K5 TAFAZZIN AMPH ADRA1A SMNDC1 ACO2 ITGB3 MACF1 FAH UBQLN2 WASHC3 EPOR RARB KIF5C CCND1 CAP2 CENPS DGCR11 MPIG6B AURKA ALDOB APOO AQP1
GNRHR BNC2 VWA7 CD44 CRISP3 REG1CP ATP2B3 CASP6 CCL25 RHOV CEP97 KLHL21 CHD8 CLTB GATA3 HEG1 CDHR1 LHX1 ADCY2 AMZ2 RBMS1 JPT2 MELK MAPKAPK5-AS1 CBL
SYNGR3 CIAO3 UTP14A EZH2 NOLC1 TCERG1 HOMER2 BCLAF1 CACNG5 HOXA1

Down-regulated or lower (19):
ALG6, ASS1, CDK10, CLCA2, CRB1, ECEL1, GABBR2, GCAT, HAP1, IDH1, IDH2, IGF2R, KIAA0509, KLK8, LSR, PRKCI, SKIC2, ZSCAN18, ZSCAN2

Gene list: CPC016 A375 6H-ter14687-10.0
